# Blimp1 Bone marrow Knockout GSE70813

Organism: Mus musculus
Source: Enrichr library RNA-Seq Disease Gene and Drug Signatures from GEO
Set type: genes differentially expressed between conditions of a GEO RNA-seq study
Resource: http://www.ncbi.nlm.nih.gov/geo/

Up-regulated or higher (498):
S100a4, Cdc25b, Ldha, Twf2, Ube2s, Rps12-ps3, Gm13237, Ptma, Rps3a2, Usp18, Rpl10-ps3, Tpm4, Sh3bgrl3, Eif3h, Trim12a, Nampt, Hmgb1, Rpl22, H2-Q6, Emp3, Cmpk2, Zfp683, Igfbp4, Hprt1, Srsf3,
Ly9, Cenpf, Pfkl, Arl5a, Atp8b4, Mndal, Eno1, Pclaf, Tpx2, Chmp4b, Ifi209, Gvin1, Macroh2a1, Clta, Rpl36, Isg15, Ifngr1, Ly6a, Rnf19b, Bnip3, Fgl2, Rps7, Ifit1bl1, Raly, Serf2,
Rpl7a, Eif4a1, Acsl5, Atp5po, Crip1, Pfn1, Calm2, Cd93, Clic1, Tfrc, Lrrc8c, Sdc3, Psme1, Psmb9, Psmc3, Trafd1, Gvin4, Lgals3bp, Ccdc50, mt-Nd1, St3gal6, Ifnar2, Gimap6, Nme2, Gbp4,
H2-Q4, Rpl9, Herc6, Lif, Gimap4, Gbp7, H2-T22, Gmfg, Rpl15, Ubb, Il4ra, Ifi27l2a, mt-Nd2, Hsp90b1, Ppp1ca, Zbp1, H2ax, H2-Q5, Ubc, H3f3b, Itgb7, Ms4a4b, Rps5, Gramd1b, Slc16a3,
Cd2, Gbp10, Tmsb4x, Gnb2, Psmd8, Psmb4, Rnaset2b, Anapc5, Anxa6, Trim59, Ifit1, Rpl13, Rps19, Dek, Spn, Hnrnpf, Rsad2, Calm1, Klra3, Arpc3, Btf3, Ccnb2, Mcm5, Bax, Snx5,
Rtp4, Itga4, Tmpo, Rpl41, Fus, Prdm1, Efhd2, Hif1a, Ociad1, Hnrnpa3, Rps25, Mx1, Phf11b, Rpl35rt, Rnf114, Lgals1, Atp5pb, Rps15a, Rplp0, Tap2, Epsti1, Sri, Rps13, Actg1, Ccna2,
Sqstm1, Arpc1b, Slc25a5, Ifit3, Pdlim1, Jpt1, Coro1a, Hnrnpdl, Sfpq, Anp32a, Nup210, Gbp6, Rpl26, Iigp1, Sema4f, Itgb1, Txn1, Rplp2, Arpc5, Flna, Bhlhe40, Tnfsf8, Tubb4b, Hspa5, Dars1,
Stat2, Gbp2, Ltb, Rpl30, Klre1, Igtp, Evl, P4hb, Rad21, Gramd2b, Klra1, Ogfr, Ctla2a, Psma2, Eif5a, Mcm7, Ncaph2, Sub1, Oasl2, Cox4i1, P2ry10, Psmb1, Rps27, Psma6, Cenpa,
Trim25, Plekha2, Srsf1, Xpo1, Ewsr1, Mical1, Oaz1, Gm10123, GM11518, Ptpn6, Bin2, Irgm1, Glipr2, Psmb10, Atp5mc3, Xdh, H2-T23, Ostf1, Cd44, Gimap7, Gnas, Pomp, Rpl23a, Rpl8, Mki67,
Rpl19, Cd48, Rpl35, Samd9l, Serpina3g, B2m, Adar, Iqgap2, Emp1, Rplp1, Prrc2c, Sp110, Rps18, Atp11b, P4ha1, Ifi203, Cox5a, Cd52, Rpl28, Rbm3, Klri2, Cap1, Myl12a, 9930111J21Rik2, Ccl5,
Psme2, Ifit2, Sod1, Rpl29, Trbc1, Nlrc5, Trbc2, S1pr1, Parp14, Smc4, Tacc3, Ly6c2, Ywhaq, Bcl2, Tgtp1, BC094916, Dap, Mad2l1, Mcm3, Pfkp, Cd7, Ybx1, Il2rb, Tcf7, Gimap3,
Eif1, Capg, Bsg, Fxyd5, Rps17, Gm10175, Kif11, Rps24, Ass1, Ppia, Anp32b, Ms4a6b, Aldoa, Gpx4, Gpnmb, Rps6-ps4, Prelid1, Rps15, Atp5f1e, S100a10, Prdx5, Klra7, Tuba1b, Atxn10, Gramd1a,
Tnfaip8, Odc1, Gvin3, Cd3d, Stmn1, Rpl24, Rpl28-ps1, Tpi1, Lck, Hspa8, Uqcrc2, Lmnb1, Hjurp, Cnp, Csrp1, Hmgb2, Incenp, Selenow, Rpl21, Rps21, H2-K1, Aspm, Ran, Pgk1, Gbp9,
Higd1a, Ifi208, Rps23-ps1, Cd226, Hk2, Clec2i, Arhgdib, H2-D1, Akr1a1, Eeig1, Tmsb10, Psma3, Rpl13a, Ccnb1, H3f3a, Capzb, Irf7, Slc2a1, Ybx3, Gm15500, Tkt, Rpl11, Lgals3, Cyba, Cdc20,
Myo1f, Lime1, Rps6, Rps20, Rps11, Srgn, Pdk1, AIM1, Gm10288, Birc5, Cdk6, Sp100, Rpl35a, Naca, Gvin2, Tgtp2, Cox5b, Chst2, Vim, H2az2, Ifi35, Gm9843, Ywhae, Tnfrsf9, Tap1,
Stat1, Slfn1, H2-Q7, Rps12, Itm2b, Rps27a, Unc119b, Rps16-ps2, Rpl31, H2az1, Ppib, Dgkd, Rcbtb2, Rps8, Bnip3l, Ifi206, Anxa2, Arl6ip1, Gpi1, Ube2d3, Chchd2, Pgam1, Actb, Rpl27a, Cntrl,
Srsf2, Oas3, Gm10163, Tuba1a, Fam162a, Klrd1, Ifi47, Atp5pd, Cfl1, Rps10, Rps16, Hnrnpa2b1, Pdia3, Gdi2, Ywhah, Hnrnpc, Cd47, Rpl32, Gapdh, Rpl37, Gm10275, Egln1, Irf4, Psma7, Rpsa-ps10,
Kpna4, Cxcr3, Rpl17, Hnrnpl, Calr, Klrk1, Pcna, Ptprcap, Trim30a, Slamf7, Pstpip1, Gm4332, Ifi213, Rpl10a, Rpl10a-ps1, Xaf1, Reep5, Ripor2, Rgs1, Psmb8, Tapbp, Sla, Egln3, Cdc42, Gpr171, Tuba1c,
Vwa5a, Tspo, Top2a, Prdx1, Cdk1, Pkm, Uba52rt, Arhgap26, Dhx58, Ifitm3, Atp1b3, Rpl3, Racgap1, S100a6, Rpl34, Tpm3-rs7, Bst2, Rrm2, Sh3bgrl, Thy1, Gm7336, Parp9, Klra9, Mif, Rps7-ps3,
Gm7536, Atp5f1a, Rhoa, Piezo1, Ctsw, Rnf213, Pml, Helz2, Lamp1, Casp3, Gm42927, Dnaja1, Rps29, Ighm, Ptprc, Atp5f1b, Pim2, Hmgn2, Rpl7, Myl6, Ifitm1, Lsp1

Down-regulated or lower (497):
Fam107b, Zfp592, Pdha1, Adam19, Fryl, Nckap1l, Arpc2, Ddx21, Myh9, Nedd4, Ccr2, Enpp4, Yaf2, Rasgrp1, Ugcg, Gimap8, Aqp9, Rac1, Entpd1, Gm2a, Ncoa3, Cd164, Clint1, Sorl1, Lars2,
Ctsd, Tecpr1, Dpp4, Selenot, Niban1, BC005537, Rpl4, Lcp2, Cnot1, Ppp2r5a, Tmem229b, Prpf8, Iqgap1, Asb2, Lztfl1, Jade2, Dusp6, Glul, Smpdl3a, Gng2, Slc38a1, Pdcd4, Lpar6, Mbp, Hectd1,
Dennd4c, Usp9x, Wnk1, Fyn, Ids, Il7r, Itgb2, Cic, Scd2, Srebf2, Tmem123, Rps3a1, Rps9, Zyx, Ncoa2, Rmnd5a, Celf2, Sec16a, Anapc1, Sema4d, Pak2, Tmem64, Stk4, Podnl1, Itgb3,
Atp2a2, Rap1b, Ski, Usp34, Ahnak, Nfatc1, Zfp36l1, Eif3c, Sesn1, Nfatc2, Mknk2, Mob3a, Senp6, Gtf2i, Rhof, mt-Nd5, Uba1, Larp1, Ergic1, Sf3b3, Gbf1, Cass4, Tmem164, Nrip1, Inpp4b,
Pde3b, Osbpl3, Ppp6r1, Mef2a, Chd9, Adam8, Rpl14, Aak1, Ccr5, Slc26a2, Ets1, Copa, Cab39, Igf2r, Pdcd6ip, Ranbp2, Adcy7, Arsb, Fut8, Kat6a, Ccni, Diaph1, Cpd, Slc2a3, Rapgef6,
Miga1, Mfsd6, Tbc1d9b, Setd1b, Mcl1, Pglyrp2, Cltc, Wasf2, Kansl1, Ulk2, Ablim1, Ep400, Stk17b, Sun2, Ncor1, Egr1, Syncrip, Ago2, Nedd9, Rps2, Mllt6, Dcaf7, Nfatc3, Edem1, S100a11,
Ppp1r9b, Chd3, Btg1, Kat7, Eif4g1, Fam53b, Ppp1r18, Ikzf3, Rap1gds1, Tiparp, Tnpo1, Rps6ka1, Esyt2, Aldh3a2, Huwe1, Stim1, Dock8, Stt3b, Prex1, Cd28, Eif4a-ps4, Bltp2, Baz2a, Serinc3, Tnk2,
Man1a, Snrnp200, Esyt1, Eef1b2, Ptk2b, Sdha, Kdm3b, Uhmk1, Ankrd44, Ptpn9, Cnot6l, Prrc2b, Bicral, Kif21b, Ucp2, 2900026A02Rik, Eif4ebp2, Srrm2, Jak2, Eef1g, Ctdsp1, Eif3a, Pcmtd1, Gm45062, Inpp5d,
Zfp36l2, Klf13, Lasp1, Msn, Klrb1c, Mib1, Map4, Il12rb1, Eif4b, Nr3c1, Heca, mt-Atp6, Tlk1, Mob1a, Orai2, Fasn, Rac2, Ube2h, Ubr5, Slc9a1, Atp6-ps, Tle5, Pi4ka, Birc6, Plxdc2,
Stk10, Prkcb, Stxbp5, Ogdh, Prrc2a, Ppm1g, Arhgap45, Mbnl1, Actr2, Caprin1, Selenop, Ctse, Gzma, Ap2b1, Ddb1, Rock1, Prkd2, Pitpnc1, Itch, Ptpn13, Ivns1abp, Man2b1, Ddx17, Atl3, Pik3ip1,
Ep300, Pkn1, Mxd4, Wdr26, Slc38a6, Akr1c13, Lrp10, Cds2, Itpr3, Btg2, Padi2, Gpr55, Notch2, Tgfbr2, Itgal, Gcnt2, Tram1, B4galnt4, Ubap2l, Pum2, Tln1, Itk, Nkg7, Pacs1, Sipa1l1,
Hspa9, Zfp217, Elf1, Slk, Aplp2, Dync1h1, Zdhhc18, Rab10, Kdm5a, Pkd1, Cd6, Cpt1a, Kctd12, Pik3cg, Kidins220, Ctsb, mt-Co1, Fam120a, Laptm5, Pip4k2b, Gm12918, Mmp9, Herc2, Kpnb1, Tnks2,
Epb41, Rpsa, Capns1, Icos, Gm45234, Ly6g5b, Ppp2r3a, Efr3a, Ptprj, Foxo3, Spata13, Acly, Sidt2, Myo1e, Ptbp3, Usp25, Tgfbr1, Rpl23, Furin, Prkar1a, Atp13a3, mt-Cytb, Ptpn4, Cxcr6, Wdr6,
Man2a2, Arf3, Cyfip2, Cd53, Mvb12b, Rbpj, Parp4, Surf4, Nup153, Mast3, Aff4, Pag1, Ly6e, Fermt3, Dok2, Purb, Gpsm3, Il18rap, Acp3, Il27ra, Chd4, Stag2, Smap2, mt-Nd4, Tpm3,
Lrba, Skap1, Ccny, Rab8b, Hnrnpul2, Exoc3, Slc43a2, Psd4, Polr1a, Myo6, Lyst, Nabp1, Crim1, mt-Nd6, Cd200r1, Ube3b, Eef2, Tmem154, Selplg, Msl2, Ncoa6, Erbin, Adam10, Ube3a, Cbl,
Tjp1, Itm2c, Mlec, Rassf5, Sytl2, Pttg1ip, Tm9sf3, Akna, Itpr2, Dazap2, Ncor2, Cdh1, Sp1, Satb1, Tgoln1, Apbb1ip, Ctnna1, Csf1, Maf, Trip12, Abhd2, Hipk3, Bcl11b, Klf6, Xpo6,
Tiam1, Themis, Chsy1, Hcfc1, Kmt2c, Numa1, Rnf128, Plagl2, Swap70, Trrap, Ddx3x, Hipk1, Wdtc1, Soat1, Pigt, Zfp652, Ddx6, Eif2s3y, Supt6, Tpt1-ps3, Herc1, Ikzf1, Trgc2, Mdfic, Ccnd2,
Fmnl1, Slc4a7, Ppp3r1, Socs2, Arid1a, Cyp11a1, Rfx7, Cdc50a, Prkacb, Gata3, Top2b, Cd82, Sdf4, Nop53, F2r, Slc12a6, Vps13b, Hnrnpul1, Tnfrsf1b, Dock2, Lcp1, Trgc4, Glg1, Id2, Eif4g2,
Ptpn7, Zfp740, Kmt2e, Pabpc1, Tmem131, Gm29216, Stat3, Rps6ka3, Ankrd17, Zfp36, Noct, Gzmb, Tbl1x, Ctdsp2, Jak1, Atrx, Rbl2, Fnbp1, Son, Ecm1, Ppm1h, Nr2c2, Elf4, Synrg, Zmiz1,
Adipor2, Eef1a1, mt-Co2, Ptp4a2, Polr2a, Lnpep, Nek7, Wipf1, Ddx5, Gm5537, Tulp4, Chtf8, Nucb1, Txnip, Baz1a, Vcp, Prkx, Arhgap1, Fam168b, Peak1, Ddx3y, Abca2

Study: GSE70813
